HD Grade 2 Markers In Human Frontal Lobe (HG-U133B) GSE3790
Homo sapiens, Enrichr library HDSigDB Human 2021

Study: GSE3790
Set type: gene signatures collected for Huntington's disease research
Resource: https://www.hdinhd.org/

Genes (57):
- AMER2 (APC membrane recruitment protein 2)
- ANAPC16 (anaphase promoting complex subunit 16)
- AQP4 (aquaporin 4)
- ARHGAP5 (Rho GTPase activating protein 5)
- ARHGEF26 (Rho guanine nucleotide exchange factor 26)
- BMPR1B (bone morphogenetic protein receptor type 1B)
- CHML (CHM like Rab escort protein)
- DLL1 (delta like canonical Notch ligand 1)
- DTNA (dystrobrevin alpha)
- EGR1 (early growth response 1)
- ERBIN (erbb2 interacting protein)
- FDFT1 (farnesyl-diphosphate farnesyltransferase 1)
- FKBP5 (FKBP prolyl isomerase 5)
- GABRG1 (gamma-aminobutyric acid type A receptor subunit gamma1)
- GLIS3 (GLIS family zinc finger 3)
- GNA13 (G protein subunit alpha 13)
- GPCPD1 (glycerophosphocholine phosphodiesterase 1)
- GRIN2A (glutamate ionotropic receptor NMDA type subunit 2A)
- IGDCC4 (immunoglobulin superfamily DCC subclass member 4)
- IL17RB (interleukin 17 receptor B)
- IRAG1 (inositol 1,4,5-triphosphate receptor associated 1)
- ITGB8 (integrin subunit beta 8)
- KDSR (3-ketodihydrosphingosine reductase)
- LATS2 (large tumor suppressor kinase 2)
- LIFR (LIF receptor subunit alpha)
- LMBR1 (limb development membrane protein 1)
- MEGF10 (multiple EGF like domains 10)
- MIR100HG (mir-100-let-7a-2-mir-125b-1 cluster host gene)
- MKKS (MKKS centrosomal shuttling protein)
- NGEF (neuronal guanine nucleotide exchange factor)
- PAX6 (paired box 6)
- PDE1A (phosphodiesterase 1A)
- PDK4 (pyruvate dehydrogenase kinase 4)
- PPM1K (protein phosphatase, Mg2+/Mn2+ dependent 1K)
- PPP4R2 (protein phosphatase 4 regulatory subunit 2)
- REPS2 (RALBP1 associated Eps domain containing 2)
- RFTN2 (raftlin family member 2)
- RFX4 (regulatory factor X4)
- RHOBTB3 (Rho related BTB domain containing 3)
- RNF182 (ring finger protein 182)
- SLC14A1 (solute carrier family 14 member 1 (Kidd blood group))
- SLC16A6 (solute carrier family 16 member 6)
- SLC25A18 (solute carrier family 25 member 18)
- SLC38A2 (solute carrier family 38 member 2)
- SLC44A1 (solute carrier family 44 member 1)
- SLC7A2 (solute carrier family 7 member 2)
- SOX2 (SRY-box transcription factor 2)
- SPATA13 (spermatogenesis associated 13)
- STON2 (stonin 2)
- SYTL4 (synaptotagmin like 4)
- TGFB2 (transforming growth factor beta 2)
- TGFBR3 (transforming growth factor beta receptor 3)
- UBE2D3 (ubiquitin conjugating enzyme E2 D3)
- YAP1 (Yes1 associated transcriptional regulator)
- ZIC2 (Zic family zinc finger 2)
- ZNF638 (zinc finger protein 638)
- ZNRF3 (zinc and ring finger 3)
